# PRKD2

Organism: Homo sapiens
Source: Harmonizome dataset CM4AI KOLF21J CRISPRi Gene Perturbation Atlas
Set type: gene perturbation
Association: gene-gene perturbation associations by differential expression of gene A following perturbation of gene B
Measurement: gene expression by RNA-seq

protein kinase D2. The protein encoded by this gene belongs to the protein kinase D (PKD) family of serine/threonine protein kinases. This kinase can be activated by phorbol esters as well as by gastrin via the cholecystokinin B receptor (CCKBR) in gastric cancer cells. It can bind to diacylglycerol (DAG) in the trans-Golgi network (TGN) and may regulate basolateral membrane protein exit from TGN. Alternative splicing results in multiple transcript variants encoding different isoforms. [provided by RefSeq, Jul 2008] (NCBI Entrez Gene Database, 25865)

Increased expression (253):
CIROZ, HTD2, ANKRD55, PRSS33, OR56A4, HAO2, RALB, CHRNA5, APOC4, GLOD5, AGTR1, MLC1, DEPP1, SLC26A4, SH2D6, SLC36A2, SEPTIN12, PRAP1, GABRA4, SLC5A11, OTP, PCDHAC2, NPSR1, GSTP1, FAT3,
STK32C, ASB15, TM4SF20, MCCC2, GRXCR2, UNC13C, GPR158, PDE6C, SLC6A7, FAM180B, ZNF492, CELF3, TSGA13, CD1C, GAL, TNNI1, RAB17, HES3, LYVE1, CELA1, CRX, CPSF2, TAF1B, EIF1, OR5V1,
C1GALT1C1L, LRRC61, RFX6, BFSP2, KCNE2, SPP1, RGPD3, NEU4, DIRAS2, MFAP5, NAGS, TRIM77, RFPL3, OTUD6A, RAPSN, BSX, PRDM16, CD274, CIMAP1D, SOHLH1, SATB1, KRT80, OR6F1, RSPH4A, LRTM3,
TMEM40, ASB5, RDH8, BDKRB1, MIOX, CLDN16, GPX6, CFAP206, GARIN1A, BRME1, PLPP4, PLAAT2, CCN6, ASDURF, DERPC, TTLL13, ALPG, C3AR1, DOK2, LTF, DDX19B, C4orf17, PTPRH, ZNF436, TMEM229B,
ATP13A5, GUCA1C, LOX, CFHR3, EIF2B4, FAM187B, NXPE2, ZIC4, ABCB11, SAMD11, BLNK, PGA3, ALG10B, SASH3, TACR2, S100B, CFAP45, PLCB1, SIM2, DNM1L, TBC1D21, NT5C1B, NTN3, EPHA2, ZC3H11D,
CH25H, CHRNA2, KLK4, CT55, UTP3, PENK, ZNF366, DAW1, FZD1, MAPK11, TCF21, MAGEB17, LYSMD3, PLA2G4C, OR3A1, TIGIT, CST1, DQX1, SYNE3, CAMTA1, SLC47A1, TRIM55, GABRR1, IL19, CRHR1,
ISL2, KCNN4, MUCL1, HOXD3, IL1B, SNCG, ADORA3, P2RX6, LZTR1, RETNLB, HRCT1, MPLKIP, SCML4, HELT, WNT7B, SLC39A12, IRX4, NLRP11, NOG, CEACAM20, SFTA2, LMX1B, ANGPTL3, ETV3L, PF4V1,
APOA5, CD22, GRM5, HMX1, CCL25, CSNK2A3, SPACA3, ECHDC2, GOLGA8J, BTBD16, HRG, TPH1, PADI4, TGM6, AQP1, ANHX, NPAS4, USP17L7, NAT16, PSORS1C1, PSG7, IDI1, ABCA13, TRPM8, GALNT15,
IGIP, OR13G1, PIAS2, SUN3, AGBL1, MYLK2, MSLN, ANK2, HMOX1, SALL4, RPS13, TOE1, POU2F1, HENMT1, ALOX15, CCNB1IP1, VARS1, MTDH, CYP1B1, NTNG1, PDZD2, ZNF844, DUSP5, BPTF, CCR5AS,
MRPS18B, TRIM61, KBTBD12, RPL14, NCAPD3, CNIH4, FLAD1, FAM53B, P2RY1, SERPING1, LHFPL5, CATSPER4, NDUFB3, CINP, FCGBP, ADA2, KCNK12, ACOX1, FERMT2, TMEM14C, GEMIN6, DAAM2, PPIA, SIDT2, GCK,
METTL24, TMEM102, EHD1

Decreased expression (115):
- EIF4G3 (eukaryotic translation initiation factor 4 gamma 3)
- BOC (BOC cell adhesion associated, oncogene regulated)
- OXTR (oxytocin receptor)
- MRPS2 (mitochondrial ribosomal protein S2)
- PKNOX1 (PBX/knotted 1 homeobox 1)
- NEK1 (NIMA related kinase 1)
- HMGCR (3-hydroxy-3-methylglutaryl-CoA reductase)
- KAT6A (lysine acetyltransferase 6A)
- MSL3 (MSL complex subunit 3)
- MMP16 (matrix metallopeptidase 16)
- RNF144A (ring finger protein 144A)
- SOX7 (SRY-box transcription factor 7)
- ECM2 (extracellular matrix protein 2)
- ZNF385B (zinc finger protein 385B)
- CPE (carboxypeptidase E)
- SLC48A1 (solute carrier family 48 member 1)
- AS3MT (arsenite methyltransferase)
- NRG2 (neuregulin 2)
- LUZP1 (leucine zipper protein 1)
- PRSS12 (serine protease 12)
- ZBTB9 (zinc finger and BTB domain containing 9)
- CRB2 (crumbs cell polarity complex component 2)
- PHRF1 (PHD and ring finger domains 1)
- CEP19 (centrosomal protein 19)
- TSC22D1 (TSC22 domain family member 1)
- CANT1 (calcium activated nucleotidase 1)
- PHEX (phosphate regulating endopeptidase X-linked)
- CHD9 (chromodomain helicase DNA binding protein 9)
- SDK1 (sidekick cell adhesion molecule 1)
- FTSJ3 (FtsJ RNA 2'-O-methyltransferase 3)
- MGAT4C (MGAT4 family member C)
- C1orf74 (chromosome 1 open reading frame 74)
- ZNF83 (zinc finger protein 83)
- RPL9 (ribosomal protein L9)
- SMIM8 (small integral membrane protein 8)
- PAXBP1 (PAX3 and PAX7 binding protein 1)
- CADM2 (cell adhesion molecule 2)
- MSRA (methionine sulfoxide reductase A)
- ATP5MC2 (ATP synthase membrane subunit c locus 2)
- EHMT2 (euchromatic histone lysine methyltransferase 2)
- NTN4 (netrin 4)
- TEAD1 (TEA domain transcription factor 1)
- BNC2 (basonuclin zinc finger protein 2)
- YWHAZ (tyrosine 3-monooxygenase/tryptophan 5-monooxygenase activation protein zeta)
- ZMYM1 (zinc finger MYM-type containing 1)
- TTF2 (transcription termination factor 2)
- RGS19 (regulator of G protein signaling 19)
- GTF2F2 (general transcription factor IIF subunit 2)
- RASGRP1 (RAS guanyl releasing protein 1)
- PCBP1 (poly(rC) binding protein 1)
- PCCA (propionyl-CoA carboxylase subunit alpha)
- TANC2 (tetratricopeptide repeat, ankyrin repeat and coiled-coil containing 2)
- ATAD2B (ATPase family AAA domain containing 2B)
- FAM163B (family with sequence similarity 163 member B)
- TTC13 (tetratricopeptide repeat domain 13)
- STOX1 (storkhead box 1)
- FAT2 (FAT atypical cadherin 2)
- PODXL (podocalyxin like)
- CSF2RA (colony stimulating factor 2 receptor subunit alpha)
- CDON (cell adhesion associated, oncogene regulated)
- MKX (mohawk homeobox)
- ZNF287 (zinc finger protein 287)
- CPSF3 (cleavage and polyadenylation specific factor 3)
- ZNF517 (zinc finger protein 517)
- ZNF337 (zinc finger protein 337)
- IGBP1 (immunoglobulin binding protein 1)
- STAT4 (signal transducer and activator of transcription 4)
- CAPN7 (calpain 7)
- ACTL8 (actin like 8)
- APP-DT (APP divergent transcript)
- SLC2A9 (solute carrier family 2 member 9)
- TMEM238L (transmembrane protein 238 like)
- CAVIN4 (caveolae associated protein 4)
- SYCP1 (synaptonemal complex protein 1)
- MAP1LC3C (microtubule associated protein 1 light chain 3 gamma)
- GDF6 (growth differentiation factor 6)
- H4C3 (H4 clustered histone 3)
- UPK3B (uroplakin 3B)
- MOG (myelin oligodendrocyte glycoprotein)
- APOA1 (apolipoprotein A1)
- KIF19 (kinesin family member 19)
- SYTL3 (synaptotagmin like 3)
- PCDHGB1 (protocadherin gamma subfamily B, 1)
- CERS3 (ceramide synthase 3)
- QDPR (quinoid dihydropteridine reductase)
- ZNF540 (zinc finger protein 540)
- FAM209A (family with sequence similarity 209 member A)
- GRIN3A (glutamate ionotropic receptor NMDA type subunit 3A)
- ARL3 (ARF like GTPase 3)
- ZGLP1 (zinc finger GATA like protein 1)
- RBM24 (RNA binding motif protein 24)
- ITIH4 (inter-alpha-trypsin inhibitor heavy chain 4)
- CHRNB4 (cholinergic receptor nicotinic beta 4 subunit)
- PTGER3 (prostaglandin E receptor 3)
- PTCH2 (patched 2)
- GPR22 (G protein-coupled receptor 22)
- KCNIP3 (potassium voltage-gated channel interacting protein 3)
- RALGAPA1 (Ral GTPase activating protein catalytic subunit alpha 1)
- TMEM100 (transmembrane protein 100)
- SPX (spexin hormone)
- MT1H (metallothionein 1H)
- PLAU (plasminogen activator, urokinase)
- CDK6 (cyclin dependent kinase 6)
- PID1 (phosphotyrosine interaction domain containing 1)
- MALL (mal, T cell differentiation protein like)
- SLC22A1 (solute carrier family 22 member 1)
- STMN3 (stathmin 3)
- PNRC2 (proline rich nuclear receptor coactivator 2)
- ACAP2 (ArfGAP with coiled-coil, ankyrin repeat and PH domains 2)
- TTYH3 (tweety family member 3)
- NPIPB9 (nuclear pore complex interacting protein family member B9)
- FHIP1B (FHF complex subunit HOOK interacting protein 1B)
- CIT (citron rho-interacting serine/threonine kinase)
- ZNF423 (zinc finger protein 423)
- CHST11 (carbohydrate sulfotransferase 11)
